# CRCGN010_HEPG2_24H:I14

Organism: Homo sapiens
Source: Harmonizome dataset Carcinogenome Chemical Perturbation Carcinogenicity Signatures
Set type: small molecule perturbation
Association: gene-small molecule perturbation associations by differential expression of gene following small molecule perturbation
Measurement: gene expression by L1000 assay

fenthion 10.78 um perturbation at 24 h in HEPG2 (Carcinogenome)

Increased expression (21):
- LCN2 (lipocalin 2)
- MAP7 (microtubule associated protein 7)
- RPL39L (ribosomal protein L39 like)
- UBQLN2 (ubiquilin 2)
- PLS1 (plastin 1)
- CCNF (cyclin F)
- NFATC4 (nuclear factor of activated T cells 4)
- TREM1 (triggering receptor expressed on myeloid cells 1)
- KIFBP (kinesin family binding protein)
- DYRK3 (dual specificity tyrosine phosphorylation regulated kinase 3)
- MYLK (myosin light chain kinase)
- CCL2 (C-C motif chemokine ligand 2)
- E2F2 (E2F transcription factor 2)
- SYNE2 (spectrin repeat containing nuclear envelope protein 2)
- EPN2 (epsin 2)
- BAMBI (BMP and activin membrane bound inhibitor)
- AGL (amylo-alpha-1,6-glucosidase and 4-alpha-glucanotransferase)
- SRC (SRC proto-oncogene, non-receptor tyrosine kinase)
- HDGFL3 (HDGF like 3)
- EGF (epidermal growth factor)
- SH3GL1 (SH3 domain containing GRB2 like 1, endophilin A2)

Decreased expression (21):
OXA1L, YME1L1, ST6GALNAC2, TMEM109, PPP2R5E, ZDHHC6, IARS2, MAPK13, ITGB1BP1, ZMIZ1, DNM1L, MRPS2, DNAJA3, LDHD, MAP4K4, FBXL12, VAT1, HSD17B11, FAM32A, SNX11, TM9SF3
